# BRD-K07762753_-666_MCF7_6.0_h_10.0_um

Organism: Homo sapiens
Source: Harmonizome dataset LINCS L1000 CMAP Signatures of Differentially Expressed Genes for Small Molecules
Set type: small molecule perturbation
Association: gene-small molecule associations by differential expression of gene following small molecule perturbation
Measurement: gene expression by L1000 assay

Increased expression (96):
1060P11.3, ALDH5A1, ANKRD10, ARHGAP29, ARL4C, ATF3, ATP6V0E2, AZGP1, BEX4, BHLHE41, C3, CADM1, CASP1, CAST, CBS, CCL20, CCN2, CD44, CD9, CDKN1A, CFI, CHI3L1, CLEC2B, COL11A1, COL4A5,
CRABP1, CTSK, CXADR, DDIT4, DOCK4, DPYSL3, ERAP1, FARP1, FEZ1, FHL1, FZD5, FZD6, GADD45A, GATA3, GPNMB, GSPT2, H2BC21, H2BC5, HLA-A, HLA-B, HLA-G, IGFBP7, IL1A, INSM1, KCNJ2,
KCTD12, KRT19, LAMP2, LRRC15, MAOA, MEIS2, MUC16, MXRA5, NSG1, OAT, PAM, PCSK1, PDE4DIP, PDGFRL, PEG10, PYCARD, QPCT, RGCC, SCG2, SCG5, SDC2, SEMA3C, SGK1, SHTN1, SLC39A6,
SOX17, SPTSSA, SSPN, STS, SULF1, SYBU, TCEAL9, TFAP2B, TFPI2, THBS1, THBS2, TMPRSS3, TMSB15A, TMT1A, TOX, TPGS2, TPP1, TWIST1, VEGFA, VTCN1, XIST

Decreased expression (95):
ACTC1, ADGRG2, AK1, ANP32B, AQP3, ARL6IP1, AURKA, BUB1, C2CD2, CCNA2, CCNF, CDC20, CDC25A, CDC25B, CDK1, CDKN3, CEACAM5, CEBPA, CENPA, CEP55, CNOT7, DCN, DEPDC1, DKK1, DLGAP5,
DNAJC1, ERBB2, ERBB3, ERI2, EXOSC2, EXOSC9, EZH2, FUT8, H2AX, HMGCS1, HMMR, HOXC6, HSPA8, IDI1, IGFBP4, JPT1, KIF15, KIF20A, KIF2C, LBR, LSM6, LTF, MGLL, MKI67, NCAPG,
NDC80, NEFH, NEFM, NOC3L, NPY1R, NR2F2, NUP37, PARP2, PCNA, PLAC8, PLK1, PLK4, POLE2, PRC1, PSMG1, PTMA, PWP1, RAD51C, REEP1, S100P, SDAD1, SERPINB1, SLC37A4, SMC4, SPDL1,
SRSF3, SUPV3L1, TACC3, TARP, TBL1X, TBP, TBX2, TEX10, TFPI, TM4SF1, TNC, TPM1, TPX2, TRAK2, TSPAN8, UBE2C, UBE2S, UTP14A, VRK1, ZMYM2
